BTNL10P
Homo sapiens, Harmonizome dataset LINCS L1000 CMAP CRISPR Knockout Consensus Signatures

butyrophilin like 10, pseudogene (NCBI Entrez Gene Database, 100129094)

Link: https://ncbi.nlm.nih.gov/gene/100129094
Set type: gene perturbation
Association: gene-gene associations by differential expression of gene A following perturbation of gene B
Measurement: gene expression by L1000 assay

Increased expression (250):
CA2, FCGBP, DHRS2, LGALS4, ZNF395, CXCL14, CA12, EDN3, MBOAT7, SLC4A4, SPRED2, TFF1, KRT20, MUC2, TFF3, WASHC4, MT1X, XIC, LRP4, FBN2, LOXL2, TIMM22, CLTB, KRT8, SPRY4,
ITM2C, MMP1, PFKFB3, KCNJ15, MGLL, VIM, KLF6, DDX21, HMGCS2, FABP7, PCK1, POSTN, SPARCL1, FAM107A, OLFML2A, GJA1, LAMP5, HERPUD1, MYBL2, ABLIM1, MAP7, NRCAM, AQP8, STK10, FABP5,
CLCA1, EIF2S3, CA4, PTPRZ1, COL9A3, MT1H, CDH17, CXADR, ISG15, RBM34, AQP3, MEN1, NUDT9, MATN2, RUBCNL, ISG20, HEY1, SPRR3, ABCG2, SLC12A2, SORBS3, NETO2, MT1HL1, TRAF3IP2, SLIRP,
CD320, RGS5, SPINK4, COL5A2, PELI1, CGA, IFI27, TPD52, ALDOA, FKBP5, GCG, NEBL, EIF5A, GPA33, RPL36, TMT1A, SWAP70, TSPAN3, MT1E, FAM162A, SLC67A1, IFI6, MRC2, SLC6A8, RAB11FIP1,
MMP3, GALNT6, PODXL, HSPA2, LGALS1, OAS1, PNMA2, PMP2, SPINK1, NTRK2, MARCKS, GAS1, CD74, ARHGAP32, EZR, HSPB1, BMP7, UGT2B28, LINC00623, OAS3, MEP1A, MS4A12, TWIST1, CRABP2, HLA-B,
PHLPP1, ZG16, COL11A1, RASIP1, LAPTM5, KCNJ16, OPHN1, SPARC, NPM1, MT1F, NOLC1, EGLN3, L1CAM, CREB3L1, TNIP1, PLEKHJ1, BTK, ACAA2, SCGB2A2, SATB2, SLC26A3, AKR1B10, SLC2A5, FBP1, PLCE1,
CA9, AFF1, U2AF1, SUPV3L1, LSM5, COXFA4L2, L1TD1, SPRR1A, COL6A1, BTNL8, PAPSS2, TRIM9, PLSCR4, CNR1, MYH7B, TNS3, PNMA8A, P2RX4, BMP2, RGS4, MAST4, HSD11B2, HERC5, KARS1, IMPDH2,
COX4I1, SP110, SPRR2B, STAP2, KLHDC8A, TCEA1, INSR, POLR3G, ARHGEF40, CARMIL1, IFIT3, SMC1A, SCG5, GUCA2A, LYN, CRIP1, PPARG, CD37, CDX1, MT2A, SEMA5A, HEPH, METRN, DSG3, TNFRSF10B,
RIGI, FGFBP1, PDLIM1, MAB21L2, GBA3, SLC39A8, HNRNPD, MCF2L, TFDP1, TCP1, LAS1L, SALL1, RAB15, ARL14, DENND5A, LRRFIP1, MFAP2, BAALC, SEMA6A, DENND2A, ATP10B, F2RL1, FOXD1, S100A10, UQCRH,
SCD5, HILPDA, RNF128, PI3, FLT3, GATM, GALNT10, CDHR5, CHP2, GAREM1, HOXB5, IFIT1, FOXE1, EPS8L3, CALML3, CHST1, FGF1, WWC1, TCTN2, PRKD3, MTMR11, PCDH17, KLK1, NTS, PABPC4

Decreased expression (250):
LTF, TACSTD2, MMP7, CHAC1, S100P, PCP4, TGM2, CP, PTGS2, KRT19, TFPI2, CYP1B1, CITED2, SORBS2, G0S2, LCN2, ZBTB18, PTK2, EIF1AY, CRISP3, KDM5D, NPY, DKK1, CDC42EP3, ASNS,
GABRP, NFATC3, TSPYL5, F5, MET, PENK, ACP3, CFB, PROM1, SPTSSA, FGG, CXCL13, AGR2, RAD23B, GIMAP6, TOX3, NPY1R, CD46, CST7, GZMA, XCL1, HP, MFF, PRKCB, WFDC2,
LUM, CD2, TARP, SERPINF1, CSTA, GALNT3, CCL19, QPCT, GNG10, DCN, BMI1, MSMB, MXRA7, NIBAN1, ORM1, GPX3, ADO, FIS1, CD8A, DEGS1, IGFBP1, LGR5, GYG1, S100A9, STK39,
PPM1H, SPON2, RNF167, STEAP1, INPP5A, TNFAIP2, GZMK, FGL2, TM4SF1, GULP1, HBD, SGMS1, STK26, GIMAP4, TSPAN7, AKR1C2, PLCB1, S100A8, DCLK1, SIRT3, ATP8A1, NKG7, EFEMP1, FBLN1, KAZN,
CHRDL1, SLC6A14, RAMP1, RASGRP1, EPS8, NPTN, CPVL, KLK2, SLPI, TPD52L1, RDH11, FGF13, ID4, C4BPA, ADH1B, EIF2AK2, MANSC1, LDLRAD4, ALOX5, H1-0, GABARAPL1, LEPR, FRZB, VTCN1, SERPINB9,
EPCAM, UBE2D1, BPI, CD69, SPAG16, TMEM106B, IL2RB, MAGED1, TMC5, CLDN4, PTGES, CCNG2, KCNS3, AHSG, COL14A1, IL1R1, DCK, ITM2A, PHACTR2, CEACAM6, H2BC12, ALB, HMGN4, NAMPT, LEF1,
KYNU, LPAR6, NIPSNAP2, PSTPIP2, SCGB1A1, FAM171A1, TMEM135, APLP2, SMCHD1, ENPP4, KRT15, MNDA, CPD, GZMH, CEACAM8, SUN1, GET1, SMARCA1, CLGN, STEAP3, HACD1, CMTM6, SIAH2, KRCC1, TAX1BP3,
ITIH3, IGFBP5, AZGP1, LDB3, LPAR1, CD7, MXRA5, ACTA1, PERP, MAGEB2, PDP1, IL1RN, INTS6, SC5D, CAPN1, ACSL1, HSPB7, MIOS, NR1D2, BNIP3, DEFA4, PTPN22, RACGAP1, APOBEC3G, ACSL4,
CETN2, EPHX1, NCKAP1, S100A12, HS3ST1, DEFB1, PPP1R1A, MICAL2, FCN1, CPOX, FAM3C, ACKR1, CTH, CHI3L2, GMPR, CYP2E1, RIT1, WNT5A, FAM117A, CLU, CLEC4A, CD200, WSB2, IFNG, TTN,
TFPI, FGA, DBF4, GALNT11, LCK, RAB11FIP2, IDH1, IGF1, SELL, BCL11B, DPYSL2, LAMP2, KLK3, APOB, AKAP7, TMOD1, ADI1, CAPZA2, SYPL1, GZMB, ADAMTS1, FOLR1, PLPPR1, KDELR2, CAV2
